Organism: Mus musculus (genes given as human orthologs)
Source: Harmonizome dataset GEO Signatures of Differentially Expressed Genes for Gene Perturbations
Set type: gene perturbation
Association: gene-gene associations by differential expression of gene A following perturbation of gene B
Measurement: gene expression by microarray

Increased expression (232):
ABCA12, ADIPOR2, AFMID, AGPAT1, ANKH, AP4B1, AP5B1, APRT, ARHGAP1, ATL1, BCAN, BRI3BP, C1QA, C1QB, C1QC, C2, CADM3, CALML4, CAMSAP3, CCDC191, CCL2, CDC14B, CDC42BPG, CDC50B, CELF3,
CENPH, CEP350, CLEC18B, CLEC7A, COL15A1, CROT, CSPG5, CTSS, CUL9, CYGB, CYP26B1, DCUN1D4, DLX4, DPF3, DRC8, DTX3L, EFS, ELK4, EML2, ENTPD2, EOMES, EPB41L5, ERCC3, F7, FAM47E,
FBXL8, FBXW4, FCGR2B, FEZ2, FGD2, FRMD5, FXR2, GBP2, GBP4, GBP6, GBP7, GIMAP8, GJC2, GNA14, GNB5, GPX3, GTPBP8, GZMH, H2AJ, HEXB, HEYL, HGFAC, HLA-E, HMGA1, HS3ST2,
HSPB8, IFI35, IFI44, IFIH1, IFIT1B, IFIT2, IFIT3, IFITM3, IL20RB, INSYN2A, IRF7, IRF9, IRGM, IRX2, KAT2B, KCNA2, KCNJ1, KCNMB1, KIF11, KIF16B, KIF21A, LALBA, LGALS3, LGALS3BP, LGALS9B,
LRFN4, LRRK1, LSP1, LSR, LY6E, LY86, LYL1, MICALL2, MMS19, MMS22L, MPEG1, MSH2, MYLIP, NAA25, NANS, NDRG4, NDUFB3, NME7, NMI, NOSIP, OAS1, OAS2, OLFML1, OPN3, PARP12,
PARP14, PARP6, PARP9, PBX3, PCGF2, PCNA, PDCL2, PFKFB2, PHB1, PI4K2B, PIK3R3, PIP4P2, PIPOX, PLD4, PLEKHA7, PLEKHD1, PLTP, PNOC, POLE2, PPP6R1, PRDX2, PRKRA, PRR14, PSMA1, PSMA6,
PSMB8, PSMB9, QTRT1, R3HDM2, RAB10, RASA3, RCOR2, RGS13, RINL, RNF213, RPL28, RPS17, RRP1B, RSAD2, RTN4R, RTP4, SAMD9L, SAV1, SCAPER, SEBOX, SELPLG, SEMA3B, SERPINB9, SERTM1, SH2D5,
SH3GLB1, SLBP, SLC28A2, SLC30A4, SLC45A1, SLC4A5, SLC6A17, SLC6A2, SLC6A3, SLC6A4, SLC7A5, SLFN13, SPG7, SSH3, SSMEM1, STAG3, STAT1, STEAP1, STRA8, SYT12, TEX10, TH, TIGD5, TLCD2, TLE5,
TM7SF2, TMA7, TMEM119, TMEM138, TMEM147, TMEM212, TMEM217, TMTC4, TNFSF14, TPCN1, TPH2, TPI1, TRIM25, TRIM39, TRIM65, TRIP11, TTBK1, TYROBP, UNK, USP18, VAMP1, VPS11, VSTM2L, WT1, WWOX,
XAF1, YPEL3, ZBTB24, ZC3H12C, ZNF24, ZNF516, ZPR1

Decreased expression (244):
ABCC6, ACSBG2, ADGRL3, AGAP1, ALAS1, ARHGEF2, ART4, ASAP1, ATP5F1D, ATP9B, B3GNT9, CACNA1G, CADM2, CALHM6, CAMK1, CAMKV, CASP8AP2, CCDC106, CCK, CCNH, CD2BP2, CDH1, CEP70, CFAP263, CHCHD3,
CHURC1, CLPB, CLPP, CNPY1, COL4A2, CRACDL, CRH, CTU1, DBT, DCTN4, DECR2, DERL1, DHFR, DKK3, DNASE2, DYNC1LI1, DYNC2I2, EIPR1, ELOC, EPHA7, EVC2, EVPL, FECH, FOS, FOXI1,
FRA10AC1, FUBP3, FXYD7, GABRA4, GABRA5, GABRG1, GAL, GAL3ST1, GANC, GAREM2, GLDC, GNB2, GOLGA1, GPC5, GPCPD1, GPR22, GPRC5C, GRIK5, GRM8, HACE1, HCRTR2, HEY2, HLA-DOB, HNRNPH2, HOXA5,
HOXB2, HOXB3, HOXB5, HOXB6, HOXC4, HOXD4, HSBP1, HUWE1, IL12A, IL1R2, INAFM1, INSYN2B, ITIH2, JPH3, JPT2, KCNC2, KCTD4, KIAA0408, KIF21B, KRIT1, LGALS2, LMAN2L, LRATD1, LRRC3, LRRC42,
LRRTM2, LY6D, LYPLA1, LYSMD2, MAD1L1, MAL2, MCF2L, MCM2, MDFI, MEAK7, MFGE8, MIB1, MTHFSD, MTMR12, MTMR3, MUL1, MYF6, MYO3B, MYT1, NBR1, NDUFA10, NDUFS2, NEK8, NEO1, NEUROG1,
NFATC2, NFKBIE, NINJ2, NKAIN2, NLRP4, NMU, NPPC, NPTX2, NUCKS1, OGN, OLFM3, OLFML2B, OTX2, P3H3, PANK3, PCDHB14, PCDHB16, PCIF1, PCSK1, PDHB, PHOX2B, PHTF1, PKD2, PLP2, PLPPR4,
PLS3, POP7, POPDC1, PPID, PPP3CB, PPY, PRDM15, PRL, PRSS35, RAD1, RADIL, RAI1, RANBP10, RASL10B, RBP4, RFC5, RHOH, RIMS4, RNF32, RNF8, RPA1, RPRD2, RRP36, SALL2, SCARA3,
SERPIND1, SESN1, SFR1, SHMT1, SIPA1L3, SLC13A2, SLC17A1, SLC22A14, SLC29A3, SLC2A13, SLC47A1, SLC51B, SLX9, SMUG1, SNAP47, SNX8, SOWAHA, SOX2, SPAG7, SPOCK3, SRPK3, SSTR1, ST3GAL2, STC1, SUZ12,
SV2A, SYT5, TAC3, TADA2A, TEK, TINF2, TLE2, TMEM100, TMEM150C, TMEM44, TMEM69, TMEM74, TMUB1, TNR, TRHDE, TRIM37, TRIP4, TSHZ3, TUBA8, TXK, UBE2N, UBE3D, UBXN2B, UGT8, UNCX,
VAMP3, VAT1, VPS33B, VSTM2A, WSCD2, ZBTB40, ZCCHC9, ZDHHC20, ZFP42, ZNF251, ZNF354B, ZNF420, ZNF43, ZNF48, ZNF518B, ZNF566, ZNF622, ZNF7, ZNRD2

Gene set: CLPP_KO_GSE40207_381_mouse_brain
Study: GSE40207
Link: http://www.ncbi.nlm.nih.gov/geo/query/acc.cgi?acc=GSE40207
